Set: Ritonavir_MIA PaCa-2
Species: Homo sapiens
Database: Harmonizome dataset Tahoe Therapeutics Tahoe 100M Perturbation Atlas
Description: Ritonavir perturbation in MIA PaCa-2 cell line (Tahoe Therapeutics)
Set type: drug perturbation
Association: gene-drug perturbation associations by differential expression of gene following drug perturbation
Measurement: gene expression by RNA-seq

Increased expression (100):
- HSP90B1 (heat shock protein 90 beta family member 1)
- DST (dystonin)
- TXNIP (thioredoxin interacting protein)
- CANX (calnexin)
- TTC3 (tetratricopeptide repeat domain 3)
- ENO1 (enolase 1)
- PTMA (prothymosin alpha)
- ESYT2 (extended synaptotagmin 2)
- P4HB (prolyl 4-hydroxylase subunit beta)
- PDIA3 (protein disulfide isomerase family A member 3)
- SPAG9 (sperm associated antigen 9)
- EZR (ezrin)
- ACBD3 (acyl-CoA binding domain containing 3)
- CAMTA1 (calmodulin binding transcription activator 1)
- SMG1 (SMG1 nonsense mediated mRNA decay associated PI3K related kinase)
- ERO1A (endoplasmic reticulum oxidoreductase 1 alpha)
- HSPA9 (heat shock protein family A (Hsp70) member 9)
- CEP350 (centrosomal protein 350)
- PDIA6 (protein disulfide isomerase family A member 6)
- RASSF8 (Ras association domain family member 8)
- GOLGA4 (golgin A4)
- XPO1 (exportin 1)
- PGK1 (phosphoglycerate kinase 1)
- P4HA1 (prolyl 4-hydroxylase subunit alpha 1)
- SLK (STE20 like kinase)
- IBTK (inhibitor of Bruton tyrosine kinase)
- CDK13 (cyclin dependent kinase 13)
- RPLP1 (ribosomal protein lateral stalk subunit P1)
- ITSN2 (intersectin 2)
- CALR (calreticulin)
- HNRNPU (heterogeneous nuclear ribonucleoprotein U)
- DDX41 (DEAD-box helicase 41)
- KLHL24 (kelch like family member 24)
- TPM4 (tropomyosin 4)
- PCM1 (pericentriolar material 1)
- ERC1 (ELKS/RAB6-interacting/CAST family member 1)
- RAB1A (RAB1A, member RAS oncogene family)
- HSPA5 (heat shock protein family A (Hsp70) member 5)
- RPS6 (ribosomal protein S6)
- RPS29 (ribosomal protein S29)
- PARP14 (poly(ADP-ribose) polymerase family member 14)
- KMT2C (lysine methyltransferase 2C)
- VMP1 (vacuole membrane protein 1)
- N4BP2L2 (NEDD4 binding protein 2 like 2)
- GFPT1 (glutamine--fructose-6-phosphate transaminase 1)
- KIF5B (kinesin family member 5B)
- F2R (coagulation factor II thrombin receptor)
- GPBP1 (GC-rich promoter binding protein 1)
- SEPTIN7 (septin 7)
- RAB6A (RAB6A, member RAS oncogene family)
- NUFIP2 (nuclear FMR1 interacting protein 2)
- AVL9 (AVL9 cell migration associated)
- HILPDA (hypoxia inducible lipid droplet associated)
- USP9X (ubiquitin specific peptidase 9 X-linked)
- SLC35F5 (solute carrier family 35 member F5)
- HNRNPD (heterogeneous nuclear ribonucleoprotein D)
- PDS5A (PDS5 cohesin associated factor A)
- ATF7IP (activating transcription factor 7 interacting protein)
- OPTN (optineurin)
- SRP54 (signal recognition particle 54)
- AKAP9 (A-kinase anchoring protein 9)
- TAF15 (TATA-box binding protein associated factor 15)
- SUCO (SUN domain containing ossification factor)
- AKAP12 (A-kinase anchoring protein 12)
- SEC31A (SEC31 homolog A, COPII component)
- KMT2E (lysine methyltransferase 2E (inactive))
- SPIRE1 (spire type actin nucleation factor 1)
- SOS2 (SOS Ras/Rho guanine nucleotide exchange factor 2)
- EIF2AK3 (eukaryotic translation initiation factor 2 alpha kinase 3)
- NPEPPS (aminopeptidase puromycin sensitive)
- SF3B1 (splicing factor 3b subunit 1)
- SEC24D (SEC24 homolog D, COPII component)
- NFAT5 (nuclear factor of activated T cells 5)
- GOLGB1 (golgin B1)
- RAB2A (RAB2A, member RAS oncogene family)
- EPRS1 (glutamyl-prolyl-tRNA synthetase 1)
- RPL38 (ribosomal protein L38)
- RPS23 (ribosomal protein S23)
- VCL (vinculin)
- WNK1 (WNK lysine deficient protein kinase 1)
- IFIH1 (interferon induced with helicase C domain 1)
- NIBAN2 (niban apoptosis regulator 2)
- RARS1 (arginyl-tRNA synthetase 1)
- ZKSCAN1 (zinc finger with KRAB and SCAN domains 1)
- SAMHD1 (SAM and HD domain containing deoxynucleoside triphosphate triphosphohydrolase 1)
- KDELR2 (KDEL endoplasmic reticulum protein retention receptor 2)
- RPL37A (ribosomal protein L37a)
- HLA-A (major histocompatibility complex, class I, A)
- SETD5 (SET domain containing 5)
- RNMT (RNA guanine-7 methyltransferase)
- SDK1 (sidekick cell adhesion molecule 1)
- CALU (calumenin)
- MATR3 (matrin 3)
- USP47 (ubiquitin specific peptidase 47)
- APLP2 (amyloid beta precursor like protein 2)
- HLA-E (major histocompatibility complex, class I, E)
- PARP9 (poly(ADP-ribose) polymerase family member 9)
- ARFGEF2 (ARF guanine nucleotide exchange factor 2)
- LYST (lysosomal trafficking regulator)
- ARID4B (AT-rich interaction domain 4B)

Decreased expression (100):
MT2A, VIM, TM4SF1, TMSB10, PSD3, IL1RAPL1, IMMP2L, GPRC5A, SLC4A7, SRGAP1, SLC38A2, MT1X, CD44, TXNRD1, SDCCAG8, RAI1, EHBP1, TMSB4X, EGR1, GAPDH, RPLP0, ZBTB38, HMGA1, CMIP, ZFP36L1,
UAP1, DNER, HSP90AA1, KLF6, RPL12, IGF2BP2, ASAP1, MT1E, PTK2, BCAR3, GBE1, TPT1, RPS3, RPL26, LOC112694756, EEF2, TFPI, STK17A, AGAP1, ZMYND8, DENND1A, S100A6, APP, BABAM2, RUNX1,
ZEB1, RPL18, NPAS2, NEK10, FMNL2, RPL23, IFI6, PODXL, RPL19, ANKRD12, CXCL8, THSD4, FLNB, RPS4X, RBM25, ASAP2, TSC22D1, ZDHHC14, EREG, PTPRF, PRRC2B, SEMA3A, PDE10A, SERPINE1, CAPN2,
TP63, ACTG1, DLG1, OSMR, IGF2BP3, SPRY4, AHNAK, FBXO11, ARB2A, SERPINB9, MCTP1, TRIO, PLSCR1, TPI1, ANGPTL4, WDR27, RASAL2, COMMD10, KRT18, BMERB1, EIF5B, GSK3B, FNDC3B, RERE, NT5E
